CTSK
Homo sapiens, Harmonizome dataset LINCS L1000 CMAP CRISPR Knockout Consensus Signatures

cathepsin K. The protein encoded by this gene is a lysosomal cysteine proteinase involved in bone remodeling and resorption. This protein, which is a member of the peptidase C1 protein family, is predominantly expressed in osteoclasts. However, the encoded protein is also expressed in a significant fraction of human breast cancers, where it could contribute to tumor invasiveness. Mutations in this gene are the cause of pycnodysostosis, an autosomal recessive disease characterized by osteosclerosis and short stature. [provided by RefSeq, Apr 2013] (NCBI Entrez Gene Database, 1513)

Link: https://ncbi.nlm.nih.gov/gene/1513
Set type: gene perturbation
Association: gene-gene associations by differential expression of gene A following perturbation of gene B
Measurement: gene expression by L1000 assay

Increased expression (249):
LCN2, S100A8, HMGCS1, TNFAIP3, KRT14, DNAJA3, CXCL8, PDZK1IP1, SLPI, IFI27, IKBKE, CFB, CXCL13, RAD23B, S100A7, KRT7, S100A9, IL7R, TFPI2, INHBA, TRIM14, GPRC5A, UBE2L6, PI3, BAX,
CA12, RAB29, ATF3, CD52, ISG20, ZNF91, TAP1, SERPINB2, SERPINB5, BST2, S100P, HIRA, AKT3, AMIGO2, CXCL10, IFI44L, PDIA3, PIP5K1A, LTF, CXCL1, LEF1, CDKN1A, SERPINE2, MICAL2, HMOX1,
TM4SF1, KRT5, DLST, KRT17, TSC22D1, DUSP4, FYB1, SLC38A1, PITX3, MMP7, MMP9, SPRR2B, KRT15, GALNT14, AKAP12, MVP, KYNU, NEAT1, IRF7, KRT6B, POLR2D, BTN3A3, GCH1, IFI6, TNIP1,
TRIM22, ABLIM1, SOD2, CXCL2, CD55, S100A2, ROBO1, COCH, KLF9, CSTA, RBM34, CD59, KRT23, PARP12, SLC1A1, CXCL11, ERGIC2, SCEL, PSMB8, TNFSF4, C3, ASS1, PSMB9, SP110, SAT1,
PSAP, CHPT1, IL6ST, ANXA3, MAL, STAT1, ASAP2, DNAJC7, DHRS2, OPTN, MAGEA3, STK10, PTGES, IL32, TNFSF10, PFDN6, HSPA1A, MAX, ICOS, S100A12, PTPRCAP, RELB, RIPK2, NVL, KLK10,
IFIH1, DSP, XAF1, NFKBIA, SP100, PGGHG, VNN1, PAN2, LRRC8D, IFIT1, ZNF281, TACSTD2, ABAT, BIRC3, LGALS3BP, HTRA1, TSPYL5, HACD1, PIK3IP1, YPEL5, GBP2, SGCE, RHOB, ZNF185, GBP1,
KRT16, IRS2, CHIT1, RFTN1, F5, RHCG, HERC6, SLC5A6, SH3TC1, PRSS8, IKZF1, CD27, MCL1, WWC1, RALA, PAX5, MSMO1, TFRC, KRT6A, IL2RG, LAMC2, KLF6, PRSS21, GZMK, SERPINB7,
PYGB, SAMD9, ARPC1B, ITK, CXCL9, SOX9, MAP7, ESF1, SLC2A6, KLHL24, MX1, LIPG, NCKAP1L, AK4, KRT81, CSRP3, VCAM1, KANK1, TM7SF3, CD19, MBOAT2, LTB, RASGRP1, LEPROT, NFIL3,
ALDH8A1, TNFRSF10B, ACTN1, PTHLH, MYC, AGO3, SELL, RAB5IF, SPRR1B, ALDH1A3, PKP1, COL7A1, BTN3A2, PDGFC, PLAUR, DUSP1, CCL20, RGS20, DNAJC12, BPHL, TAP2, RRAGD, WT1, FOSB, POLDIP2,
SLC39A8, MAGEA1, CHI3L2, C1S, MARCHF6, CD79B, NUPR1, IFI44, P4HA2, GPSM3, PIK3CD, NPR3, CST1, CTSD, COL9A2, TMED9, MAVS, BTN3A1, ATP6V0E1, MYO5A, KLF2, DSC2, CCR7, ARG1

Decreased expression (250):
LSM5, ENPP2, RNASE1, CDCA4, LDB2, PDGFD, OLFML3, MSX1, FRZB, HMGB3, SPRED2, COL21A1, CXCL14, A2M, SPINK1, SEPTIN10, TFF3, IMPA2, BMP4, NFATC3, OLFM4, OLFM1, ADGRF5, PLPP3, COL3A1,
RGS5, MEF2C, APLP2, LGALS1, SELENOP, HPGD, RCAN2, TMSB15A, PRKDC, ISYNA1, MFAP2, SMC1A, PRDX2, LPCAT1, SELENBP1, ALDH1A2, DHRS11, TSPAN7, TMEM47, ANXA5, FGFR3, ALDH1A1, SPARCL1, REG3A, RAMP1,
CD93, CADPS2, SNX7, PCSK5, COLEC12, MSANTD2, HSD17B2, RALB, CRIP2, H2AX, NECTIN3, ASPN, P4HB, MDK, NR3C2, CLCA1, FCGRT, GSTT1, MCM5, BEX1, CDC20, AGTR1, PCGF2, SLIT2, FAT4,
COL15A1, CHN1, EDNRB, NES, FBLN1, OGFOD3, SPRY1, COL14A1, HOXB2, HEPH, SUMO3, FZD5, EEF1A2, CASP2, GRIA2, SDC2, IGF1, CCNB1, LGR5, HMGB1, FKBP1B, EGLN3, PDE2A, CIT, ELAPOR1,
MYBPC1, RPS6KA2, P2RY14, FXYD1, FAM3C, TBL1XR1, RANBP1, ELN, CPB1, FOXM1, ALDH7A1, CHST1, CDH1, REG1B, TPPP3, CBX1, ALPL, ACSL5, CD320, TAF9B, C14orf132, FTO, PAMR1, SST, DCXR,
AKR1C3, CD209, CAV1, EPHX1, POSTN, TPBG, ACKR3, LYVE1, HOXA11, FCGBP, SUCLG2, CRABP2, DEFA5, IMPDH2, NCAPD3, DAAM2, PMF1, ARG2, DLG5, DMD, ESR1, PPA2, RTN2, MYH11, SOX17,
GPNMB, ATP1A2, MPZL2, ACAA2, EMX2, PRUNE2, ANP32E, MDFIC, LMO3, AGR2, PLN, CHN2, CALHM2, SNAP25, HBB, CHEK2, PRC1, FXYD6, REG1A, CASP10, GLB1L2, SEMA6A, HLA-DQA1, NUSAP1, PALMD,
SLC17A7, HIC2, SAMM50, NDNF, GOLM1, MBOAT7, MAN2A1, CENPX, CALML4, PSMB3, CFD, CHGA, DPY19L1, HSD17B4, JAG2, CH25H, STC1, KCNK3, YWHAH, GIPC2, RAI2, TMEM14B, DACH1, RBBP8, ATP8B1,
ENO2, SLC25A5, H1-2, ACTC1, SETBP1, MAOA, PLPP1, SIVA1, NSD2, DPT, AURKB, PTPRE, DLG3, HYOU1, DCHS1, RAPGEF5, AKT1, KCTD14, CHP2, PTPRN2, PLCH1, TNNT1, MYO1D, SI, FHOD1,
ACAD8, CKS1B, TMEM131, NDUFB6, ADAMTS5, SPP1, STOML2, TIMELESS, PCSK1, PIAS3, VWA1, KDR, TPGS2, NOTCH3, PGC, FGF9, SMU1, WDTC1, POLA1, SUB1, ARL3, ADGRG2, SEPHS1, CD99, TUBB3
